H2AC12
Homo sapiens, Harmonizome dataset CM4AI KOLF21J CRISPRi Gene Perturbation Atlas

H2A clustered histone 12 (NCBI Entrez Gene Database, 85235)

Set type: gene perturbation
Association: gene-gene perturbation associations by differential expression of gene A following perturbation of gene B
Measurement: gene expression by RNA-seq

Increased expression (255):
GJA4, PABPC1L2A, B3GALT4, LRRC72, SPINK9, AADACL3, SCNN1G, GYPE, SAMD5, DNASE1L2, NPPC, NBPF8, CTF1, SIX3, FOXD1, NPAP1, THPO, LIX1, ANKRD33, CD200R1, OTOP2, TYR, ORM2, GLIPR1, GLB1L,
RPA4, BRICD5, SLC26A1, NAA11, MAGEB16, MS4A4A, CHRNG, OXT, MPL, DNAJC5B, SIX6, CST11, ZAP70, ZACN, CPLX4, PLEK, MYO1G, EQTN, ASB15, ADGRE3, LGI1, SIGLEC9, NPIPA8, SSTR5, GPR26,
ZNF467, TRIM74, NRROS, C3orf22, PAX3, KHDC3L, SLC4A9, SPINK6, NANOS3, OR10A2, PCDHB8, PKP1, OC90, SOWAHB, DLX4, GUCY2D, ZC3H11C, STYXL2, GIPC3, PCDHGA9, SPEM1, ELOVL3, TMPRSS6, SPATA22, SLC22A8,
NDP, TINAG, CFAP65, ALPG, TMEM275, PNMA6F, H2BC12L, CIBAR2, CLEC20A, AKR1C8, GARIN6, H3-4, DEFB131B, VXN, CLXN, SOAT2, IL16, TRIM67, ARL5C, DMP1, RAB41, IL12RB1, ATP13A4, PVRIG, TBX20,
ZNF98, PLVAP, EDAR, UROC1, SLC9A3, ASIC4, LRRC73, LRRC71, TAS1R1, SAMD11, OOSP1, SAA4, BARX2, GLIPR1L2, KLRF1, LOX, SPHK1, GH2, DMRTB1, C1orf105, ACOX2, CCL25, KRTAP5-10, SHOX2, OR56A3,
C11orf97, AQP2, HHATL, PCDHGB5, SMIM22, GH1, NUTM2A, IL17REL, FZD1, OR13A1, RUFY4, OR1B1, ZMYND15, TBPL2, ZP1, KLF2, HPX, TEKT5, PLA1A, TEX12, ITGB7, AGAP2, CD28, GPR149, IL25,
OTP, FKBP1C, ISL2, VWA3B, HOXD1, C11orf16, SLC11A1, CPA4, TRIM55, COX6A2, CCDC27, TBXA2R, PCDHGA3, MUC13, GJC2, GREM1, NNMT, NLRP8, PSMA8, PRSS21, PCDHGA12, NMUR1, IFNE, ERAP2, ZNF648,
NLRP11, TMEM215, C5orf46, FAM81B, CYP2C19, LAMP3, CD22, CHRM4, FAM181A, ISLR2, NPC1L1, SNAI2, CYP3A43, GPBAR1, TANGO2, SAMM50, ZNF230, SPDYE5, CCDC68, PAG1, CHIA, CCT4, CCDC78, P2RX3, ECE2,
SNAP91, BYSL, ABCG1, MCRIP2, FLRT2, IDH3A, USHBP1, NOTCH1, CTBS, ZDHHC7, MPC1, MRGBP, PCSK1N, MEIS1, LOC124906010, TICAM1, SHISA7, TSPAN11, DMAC2, CEP83, SLC39A10, SLC12A7, EVL, SH3BP5L, RAPGEFL1,
CORO1B, DCDC2C, KLB, CYP2F1, ZNF541, COX20, TRDMT1, MAP3K4-AS1, ZNF695, OTULIN, VKORC1, SLC35D4, NET1, NAALADL2, TBC1D25, DISP2, RNASEH1, POGLUT2, MYO16, BOD1L1, CRELD2, HERC4, BAD, CCDC74B, USP53,
RINT1, ADM2, SLC6A16, ACTN2, FBXO22

Decreased expression (95):
HSPB6 MYBPC1 ABLIM3 ADGRA1 APBB3 HUS1B CREG2 CIROZ C9orf153 C6orf58 NXPH3 ROBO4 CCR6 HMGCLL1 NFE2 NHLRC4 CRYGN SP6 GBX2 SFXN3 LHFPL7 RNF227 GGTA1 GTSF1 EFCC1
FLRT3 BMI1 FGF23 OLA1 RMP24 USE1 HMBOX1 UBE2L3 B3GAT1 CUZD1 GRIN1 STAG3 HMGN4 PPP1R35 RASL10B ENOX2 GLRX2 SRGAP2B CYP2J2 ING1 HMG20A PREPL C2 CRIP1 REM2
C1orf74 SFRP4 TMC5 IQUB C3orf18 ZMAT5 NUDT1 N4BP2L2 TESMIN FAAP100 MMS22L USPL1 UIMC1 MAPK15 FSD2 POLR2K RBM41 YTHDF2 ACTA2 ANPEP LACTB2 MRPL48 ANK3 VANGL2 TFPI
SRPK1 SLC66A3 MGAT5B ICAM1 DENND6A RPAP1 SGK3 ZNF572 PAQR9 MEAF6 HERC5 CFAP298 SGSM3 LRP2BP COIL COL2A1 COQ9 ERGIC3 GTPBP8 TDRD3
